Organism: Homo sapiens
Source: Enrichr library LINCS L1000 Chem Pert
Set type: genes differentially expressed after treatment with a drug or compound
Resource: https://clue.io/

Up-regulated or higher (29):
- ADCK2 (aarF domain containing kinase 2)
- ADCY2 (adenylate cyclase 2)
- AMZ2 (archaelysin family metallopeptidase 2)
- APOE (apolipoprotein E)
- ARL4A (ARF like GTPase 4A)
- CCDC177 (coiled-coil domain containing 177)
- CEP97 (centrosomal protein 97)
- DBH (dopamine beta-hydroxylase)
- DDB2 (damage specific DNA binding protein 2)
- DGCR6L (DiGeorge syndrome critical region gene 6 like)
- DR1 (down-regulator of transcription 1)
- ELAVL2 (ELAV like RNA binding protein 2)
- ENC1 (ectodermal-neural cortex 1)
- FAM163A (family with sequence similarity 163 member A)
- FZD9 (frizzled class receptor 9)
- GNL3L (G protein nucleolar 3 like)
- GYS1 (glycogen synthase 1)
- HTR3A (5-hydroxytryptamine receptor 3A)
- IGFBP1 (insulin like growth factor binding protein 1)
- NOSIP (nitric oxide synthase interacting protein)
- NR0B2 (nuclear receptor subfamily 0 group B member 2)
- NR1H2 (nuclear receptor subfamily 1 group H member 2)
- PTK2B (protein tyrosine kinase 2 beta)
- SMC1A (structural maintenance of chromosomes 1A)
- STXBP1 (syntaxin binding protein 1)
- SUGCT (succinyl-CoA:glutarate-CoA transferase)
- SYNGR3 (synaptogyrin 3)
- TCERG1 (transcription elongation regulator 1)
- XBP1 (X-box binding protein 1)

Down-regulated or lower (16):
- AOX1 (aldehyde oxidase 1)
- ARHGDIB (Rho GDP dissociation inhibitor beta)
- BBS4 (Bardet-Biedl syndrome 4)
- C2CD2 (C2 calcium dependent domain containing 2)
- CD47 (CD47 molecule)
- CDKN1C (cyclin dependent kinase inhibitor 1C)
- DPT (dermatopontin)
- DSG2 (desmoglein 2)
- EYA2 (EYA transcriptional coactivator and phosphatase 2)
- GABBR2 (gamma-aminobutyric acid type B receptor subunit 2)
- GDI2 (GDP dissociation inhibitor 2)
- HSPG2 (heparan sulfate proteoglycan 2)
- OGT (O-linked N-acetylglucosamine (GlcNAc) transferase)
- SIGLEC8 (sialic acid binding Ig like lectin 8)
- SPICE1 (spindle and centriole associated protein 1)
- TRIB3 (tribbles pseudokinase 3)

Gene list: CPC016 A375 6H-cy 208-243-10.0
